UPF1 Deficiency human GSE7009 sample 215
Homo sapiens, Enrichr library Gene Perturbations from GEO

Study: GSE7009
Set type: genes differentially expressed after knockdown, knockout, mutation or overexpression of the named gene
Resource: http://www.ncbi.nlm.nih.gov/geo/

Up-regulated or higher (370):
SSR2, NOP10, SLC1A3, SLC39A14, SERPINE1, TOP1, GNG5, BRD2, NOL8, TXNRD1, TBL2, SLC30A1, EIF2B2, ARPC1A, PHB2, ZMPSTE24, HIF1A, TUBB3, STRAP, GPRC5A, PMS2P6, TMEM208, SLC20A1, CD55, CCT5,
ID3, TIMM8B, SEC61A1, TUBA4A, RAP1B, TIMP1, RAC1, VWA5A, TARBP2, SERPINH1, MRPL49, EIF6, ABHD4, NELFCD, DAP3, MRPL18, YARS1, ID1, SEC11A, SERPINE2, TUBB, SELENOW, TAGLN2, CHCHD2, TRIB3,
FNDC3B, ANXA1, KCTD5, GARS1, GDE1, UPP1, ZDHHC7, WDR26, PPIA, LIMA1, EMG1, CALU, AKR1C2, RBM4, PMS2P1, PRMT5, HSPB8, IGFBP4, TUBB4B, PMS2P5, PANK2, NDUFS3, TRIP6, TTC19, S100A11,
SQSTM1, UBB, GADD45A, PSMD6, RTRAF, MLLT11, AP2S1, SEC61B, PLA2G4A, H3-3B, PTDSS1, RTN4, NPIPA1, PARL, BCAP31, FAM3C, REXO2, AMIGO2, TXNL1, SAT1, UFD1, CROCCP2, PTS, DDX10, LGALS3,
SHC1, CCND3, PPIF, GFPT1, NQO2, IL7R, DKK1, CCNB1IP1, PCNP, AOPEP, TAF10, RSRC2, EIF4A2, TFPI2, ANXA2, LGALS1, DIABLO, NGRN, UBE2S, ATP6V1G1, SAE1, LEPROT, TNFRSF10B, COPS5, NAXD,
GLRX, NBPF10, PPP1R11, POMP, CTSL, TMSB4X, EPAS1, MTCH1, ZC3H15, PDE2A, CDKN1A, SPOCK1, STC2, CLIC1, GABARAPL3, ARHGEF2, PRNP, CNBP, P4HB, ATP6V0C, BAG1, MLH1, FTL, PLIN3, COTL1,
GCLM, TPT1, TAF1D, TMBIM6, ATF4, RBM39, ASPH, INPPL1, ALG8, VDAC2, NT5E, HUWE1, TOMM6, MYDGF, DSG2, SF3B5, GPX1, CD44, RPS27L, HSD17B10, SMG1P5, MMADHC, TARS1, EIF1, BRD9,
TFRC, WSB2, CARS1, OAZ1, PSAP, RPA2, CAPN2, JTB, GHITM, CTSC, ALG5, SLC35B1, WDR83OS, POLR2E, KYNU, AKR1C3, SRGN, PSMD14, MYOF, BABAM1, ACTB, TRA2B, SARS1, PTGS2, BZW1,
CSRP1, CYB5R1, PMP22, PSMB5, RAB5IF, TSC22D1, YIPF5, NQO1, EIF5, VTI1B, TDP2, TIMM17A, KCMF1, SLCO4A1, CANX, EIF3I, UQCR10, ITGAE, LASP1, PIGG, NEK7, SEC31A, MATR3, MAGEA3, ACTG1,
MGAT4B, S100A6, EFEMP1, IFRD1, PTP4A2, DNAJC2, SNHG32, MANF, MOSPD1, H2AC19, IER3, NBPF15, ATP6V0D1, SLPI, PSMA7, PKD1P1, ATP6V1E1, ATP6V0B, DAP, CKS2, HINT1, ARFIP2, ATP5PB, PEF1, SDCBP,
HSPA5, RPF1, EIF2S2, SLC7A5P2, UBC, H2BC12L, DDX39A, RIOK3, ARL8B, COPZ1, DDX47, HERPUD1, AARS1, TNFRSF12A, ALKBH1, COPB2, MYG1, GNG11, ATP5MJ, TMEM258, C6orf62, VIM, IARS1, GABARAP, CYC1,
POLR2J, RGPD8, MAP1LC3B, PEA15, PLOD3, FTH1, ODR4, SGK1, RND3, COL4A5, FHL2, SCAMP3, SLC38A2, PTTG1IP, GRAMD1B, LETMD1, TRMT5, CKS1B, ATIC, SRPRB, MAGEA6, PSMB7, HSP90AA1, NBPF14, SNHG17,
BUD31, MRPS35, RAB9A, BCAR3, ARMCX6, GPHRB, CD63, PSMD2, ANXA5, TPD52L2, TBC1D3H, SPCS1, TPBG, TMEM43, HMGN2, NNMT, GSTM3, TMED9, FTH1P5, ADRM1, NDUFAB1, COA3, TMEM126B, TOMM34, SLC7A11,
BZW2, ARHGEF18, TMX2, PSMD8, MPRIP, PERP, LRRC59, MAPK6, HAX1, TEX261, AKR1C1, FN1, CHRNA9, FBN1, EIF4G2, PSMA1, STX1A, CEBPB, SRSF2, AKR1B1, PSMB3, SLC3A2, PKM, SDHAP1, RASSF1,
C8orf33, PSMC1, DYNLT1, VAPA, ARF1, DUSP12, PTBP1, IRAK1, H2BC12, YWHAZ, GDF15, RPN2, SLC7A5, TUBB6, ODC1, ASCC3, NBPF20, ARF4, KRT10, PSMA6

Down-regulated or lower (230):
ACAT1, ACAT2, ACLY, AHNAK2, ANP32B, ARID5B, ARPC1B, ASS1, ATP5F1A, ATP5IF1, ATP5MC2, ATP5MC3, ATP5MF, ATP5PF, B2M, BEX3, CA9, CBX3, CCT4, CD24, CGA, CLU, COL16A1, COX7B, COX7C,
COXFA4, CPS1, CRABP2, CSE1L, CSRP2, DAB2, DDIT4, DDX46, DEK, DHFR, DSTN, DTL, DUT, DYNC1H1, DYNLL1, EEF1A1, EEF1A2, EEF1G, EEF2, EIF2S3, EIF3CL, EIF3D, EIF3E, EIF3L, EIF4B,
EIF4H, ERH, FAU, FBL, FDFT1, FLNA, FOXF2, GAPDH, GCSHP5, GGCT, GLO1, GNAS, GSTP1, GTF2IP1, H2AZ1, H3P6, HLA-B, HLA-C, HLA-G, HMGB1, HMGB2, HMGN1, HMGN3, HNRNPA1, HNRNPA1L2,
HNRNPA1P10, HNRNPA2B1, HNRNPA3, HPRT1, HSPB1, HSPE1, IFI30, IFITM1, IMPA2, IMPDH2, INTS13, IQGAP2, KRT18, LAMP1, LANCL1, LBR, LDHB, LGALS3BP, LOC100505584, LTA4H, MARCKSL1, MCM3, MCM4, MCM6, MEST,
MFAP2, MIF, MIR1244-3, MT1E, MT1HL1, MT1X, MT2A, MTHFD1, MYC, MYL9, NACA, NAE1, NAP1L1, NDUFB1, NDUFS6, NEAT1, NNT, NOP53, NPM1, NREP, NUCKS1, NUCLEOLIN, PABPC1, PABPC3, PCBP1,
PCLAF, PCNA, PCOLCE, PEG10, PGAM1, PGK1, PHGDH, PLS3, PMPCB, PPP1CC, PRKDC, PRPS2, PSMB8, PSME2, PTMA, PTMAP5, QARS, RACK1, RBMX, RLIM, RNASEH2A, RPA3, RPL11, RPL12, RPL13,
RPL13A, RPL13AP6, RPL14, RPL15, RPL17, RPL18, RPL18AP3, RPL21, RPL22, RPL23, RPL24, RPL26, RPL28, RPL3, RPL31, RPL32, RPL34, RPL35, RPL36, RPL36A, RPL37, RPL39, RPL4, RPL41, RPL5,
RPL6, RPL7, RPL8, RPL9, RPLP0P6, RPLP1, RPS13, RPS14P3, RPS15, RPS15A, RPS16, RPS17, RPS2, RPS20, RPS21, RPS25, RPS26, RPS27A, RPS29, RPS3, RPS3A, RPS4X, RPS5, RPS6, RPS7,
RPS8, RPS9, RPSA, S100A4, SCD, SDHA, SEC31B, SEM1, SERBP1, SGPP1, SLC25A3, SNRPA, SUB1, TBXT, TCF12, TENT5A, TMEM14A, TMEM14B, TMSB10, TOP2A, TOP2B, TXN, TYMS, UBA52, UQCRH,
UQCRQ, USP1, XRCC6, YBX1, ZMIZ1
